CPC006 SKMEL28 6H-sirolimus-10.0
Homo sapiens, Enrichr library LINCS L1000 Chem Pert

Set type: genes differentially expressed after treatment with a drug or compound
Resource: https://clue.io/

Up-regulated or higher (120):
- AAK1 (AP2 associated kinase 1)
- ABCC2 (ATP binding cassette subfamily C member 2)
- ACAA2 (acetyl-CoA acyltransferase 2)
- ACADL (acyl-CoA dehydrogenase long chain)
- ADAM19 (ADAM metallopeptidase domain 19)
- ADH5 (alcohol dehydrogenase 5 (class III), chi polypeptide)
- AGPAT5 (1-acylglycerol-3-phosphate O-acyltransferase 5)
- ANXA2P1 (annexin A2 pseudogene 1)
- AOX1 (aldehyde oxidase 1)
- ARFGAP1 (ARF GTPase activating protein 1)
- ARHGAP12 (Rho GTPase activating protein 12)
- ARIH1 (ariadne RBR E3 ubiquitin protein ligase 1)
- ATP11B (ATPase phospholipid transporting 11B (putative))
- BATF (basic leucine zipper ATF-like transcription factor)
- BBX (BBX high mobility group box domain containing)
- BMP10 (bone morphogenetic protein 10)
- C1orf35 (chromosome 1 open reading frame 35)
- C2CD5 (C2 calcium dependent domain containing 5)
- C5 (complement C5)
- CALU (calumenin)
- CCDC68 (coiled-coil domain containing 68)
- CCDC91 (coiled-coil domain containing 91)
- CCL25 (C-C motif chemokine ligand 25)
- CCR3 (C-C motif chemokine receptor 3)
- CDH3 (cadherin 3)
- CDHR1 (cadherin related family member 1)
- CLDN15 (claudin 15)
- CLPX (caseinolytic mitochondrial matrix peptidase chaperone subunit X)
- CMPK1 (cytidine/uridine monophosphate kinase 1)
- COQ8A (coenzyme Q8A)
- CORO1A (coronin 1A)
- CPNE3 (copine 3)
- CRTC3 (CREB regulated transcription coactivator 3)
- CRY2 (cryptochrome circadian regulator 2)
- CSN1S1 (casein alpha s1)
- CSN2 (casein beta)
- CYP51A1 (cytochrome P450 family 51 subfamily A member 1)
- DENR (density regulated re-initiation and release factor)
- DERA (deoxyribose-phosphate aldolase)
- DHRS12 (dehydrogenase/reductase 12)
- DHRS2 (dehydrogenase/reductase 2)
- DICER1 (dicer 1, ribonuclease III)
- DMWD (DM1 locus, WD repeat containing)
- DNTTIP2 (deoxynucleotidyltransferase terminal interacting protein 2)
- DSG2 (desmoglein 2)
- EDEM1 (ER degradation enhancing alpha-mannosidase like protein 1)
- EEF1D (eukaryotic translation elongation factor 1 delta)
- EIF4B (eukaryotic translation initiation factor 4B)
- EPOR (erythropoietin receptor)
- ERG (ETS transcription factor ERG)
- ERLIN1 (ER lipid raft associated 1)
- ETV2 (ETS variant transcription factor 2)
- FN1 (fibronectin 1)
- G6PC2 (glucose-6-phosphatase catalytic subunit 2)
- GOSR2 (golgi SNAP receptor complex member 2)
- GREM2 (gremlin 2, DAN family BMP antagonist)
- GULP1 (GULP PTB domain containing engulfment adaptor 1)
- HHEX (hematopoietically expressed homeobox)
- HNF4A (hepatocyte nuclear factor 4 alpha)
- HNRNPF (heterogeneous nuclear ribonucleoprotein F)
- HNRNPH2 (heterogeneous nuclear ribonucleoprotein H2)
- HRH3 (histamine receptor H3)
- HSPH1 (heat shock protein family H (Hsp110) member 1)
- HUNK (hormonally up-regulated Neu-associated kinase)
- HUS1 (HUS1 checkpoint clamp component)
- IDH1 (isocitrate dehydrogenase (NADP(+)) 1)
- IDH2 (isocitrate dehydrogenase (NADP(+)) 2)
- IFT74 (intraflagellar transport 74)
- IGHM (immunoglobulin heavy constant mu)
- IL17RC (interleukin 17 receptor C)
- INF2 (inverted formin 2)
- ING1 (inhibitor of growth family member 1)
- INPP4A (inositol polyphosphate-4-phosphatase type I A)
- INVS (inversin)
- KIAA0509
- LDLRAP1 (low density lipoprotein receptor adaptor protein 1)
- LINC00115 (long independently transcribed non-coding RNA 115)
- LOXL1 (lysyl oxidase like 1)
- MCOLN1 (mucolipin TRP cation channel 1)
- MELK (maternal embryonic leucine zipper kinase)
- MNAT1 (MNAT1 component of CDK activating kinase)
- MVB12B (multivesicular body subunit 12B)
- MYO9B (myosin IXB)
- NOX4 (NADPH oxidase 4)
- NPHP4 (nephrocystin 4)
- NR4A2 (nuclear receptor subfamily 4 group A member 2)
- NREP (neuronal regeneration related protein)
- NRSN2 (neurensin 2)
- NRTN (neurturin)
- NUDT7 (nudix hydrolase 7)
- NUP210 (nucleoporin 210)
- PAX8 (paired box 8)
- PHGDH (phosphoglycerate dehydrogenase)
- PKP3 (plakophilin 3)
- PLEKHH3 (pleckstrin homology, MyTH4 and FERM domain containing H3)
- PLXDC1 (plexin domain containing 1)
- PLXNA1 (plexin A1)
- PMVK (phosphomevalonate kinase)
- PPP1R14B (protein phosphatase 1 regulatory inhibitor subunit 14B)
- PRB1 (proline rich protein BstNI subfamily 1)
- PSMD10 (proteasome 26S subunit, non-ATPase 10)
- PTK2B (protein tyrosine kinase 2 beta)
- PTMA (prothymosin alpha)
- QTGAL (queuosine-tRNA galactosyltransferase)
- RAP2A (RAP2A, member of RAS oncogene family)
- RBM15B (RNA binding motif protein 15B)
- RETSAT (retinol saturase)
- RFX1 (regulatory factor X1)
- RPL18 (ribosomal protein L18)
- SLC14A2 (solute carrier family 14 member 2)
- SLC22A1 (solute carrier family 22 member 1)
- SSTR3 (somatostatin receptor 3)
- STX1A (syntaxin 1A)
- SYTL2 (synaptotagmin like 2)
- TBC1D1 (TBC1 domain family member 1)
- TBXA2R (thromboxane A2 receptor)
- TFDP1 (transcription factor Dp-1)
- TMEM258 (transmembrane protein 258)
- TRIM13 (tripartite motif containing 13)
- UBQLN2 (ubiquilin 2)

Down-regulated or lower (45):
MYCBP2, GNL3L, IGF2R, BLOC1S1, GPRASP3, SEC22B, BMP7, PRL, WWC2, DPY19L2P2, STAT5B, DSP, ATP2B3, BLNK, ADAR, DZIP1, LINC01565, TBC1D31, NR3C1, LYRM1, CHRD, FLJ42627, ATP9A, ELK4, FLAD1,
GJA5, HESX1, NUP188, COPS7B, H2AC4, CDK10, ALDOA, CNOT4, GRM1, ADAMTS8, ALDH9A1, GOLPH3, CLEC1B, COPS8, RPN1, H2AC6, NR3C2, TSLIG2, PGRMC1, POP4
